Organism: Mus musculus
Source: Enrichr library RNAseq Automatic GEO Signatures Mouse
Set type: genes differentially expressed between conditions of a GEO RNA-seq study

Up-regulated or higher (250):
Oxtr, H1f4, Egln3, Sap18, Ccdc86, H4c6, Jpt2, Duoxa1, Tsc22d1, Cyp51, Nup35, Emc3, A430005L14Rik, Mcfd2, Timcc, Mrap, Timm10, Tph2, Slc5a7, H1f5, Stambpl1, Ubd, Tdrp, Nedd8, Mapkapk3,
Alcam, Tmem242, H2-DMb1, Eif1ax, Gk, Phospho1, Itgb1bp2, Dnajc6, H3c15, Maoa, Ttyh2, Riok3, Lmnb1, BC031181, H4c2, Zhx1, Ptprf, Plekhh2, Otulinl, Arpc4, Cdpf1, Grb2, Gfer, Itgb1bp1, Commd10,
Spc25, Gsta4, Eps8l2, H1f1, Aldoa, Vrk1, H1f2, Ezr, Jtb, Pgs1, Slc46a1, Emb, Tmc6, Fam20c, Sord, Sdsl, Tatdn2, Rfc4, Mrpl20, Atp1a4, H2ac25, Prkch, Traf3, Tmt1b, Tmem9b,
Abhd2, Rnf126, Inpp4b, Mtdh, Atg5, Chpf, Atp6v0b, Nudt3, Crisp2, Timm8a1, Mbnl3, Wbp1l, Tmem38b, RP23-316L10.2, 1700066M21Rik, Sub1, Llph, Entpd5, Pcolce2, Cep76, Rpl7a, Snrnp25, Trappc3, Atg12, Wdr93,
Cdkl4, Uba52rt, Gm17147, Dio2, Otop1, Arl2, Mmd, Nhp2, Commd8, Gsdme, H3c11, H2bc6, Mob3a, Tysnd1, Dnajc19, Angptl1, Yeats4, Bzw1, Wnt11, Tspan17, Rpl35, Pkm, Dnmt3l, Hapln4, Plaat1,
Eef1b2, Polr2g, H4c3, Mfge8, Tomm20, Plin2, Ppp1ca, Tapbp, H2bc8, Timm23, Ppic, Abhd17c, H2bc14, Rbm28, Gamt, Irf8, H4c4, Ran, Unc119, Cyrib, H4c1, Mdp1, RP23-220F20.2, Aup1, Clptm1,
Tecr, Dnajc22, Tnk2, Hsd17b7, Vac14, Polr1d, Dynlt1a, Snx6, Krt79, Nkd1, Dock5, Cotl1, Pfdn1, Rps10, Epn1, Aifm2, Dsg1a, Rpl32, Slco5a1, Cox7a2l, Adam12, Afmid, Lss, Timm22, Adamts2,
Dhcr24, Arl14epl, Tomm5, Cela1, Paqr9, Paqr7, Ciao2a, H4c12, Elovl5, Cacng5, Psmd6, H2bc24, Aen, 2810047C21Rik1, H2bc11, Racgap1, H2bc18, Lrp10, Gm7694, Dcbld2, Gda, Sec11c, Slc16a1, Atp6v0a1, H2bc13,
Gipc1, Nedd4l, Nfil3, Gm9696, Med9, Bola2, Septin9, Slc35b4, Sap18b, Rpl38, Cstb, Nr2c2ap, Itpk1, Mvd, Bcl2l14, Ifi27, Maged2, Nop16, Gm11868, Lrrc59, Fam241b, H1f3, Hgs, Rhbdl3, Fcor,
Zfp697, Ss18l2, Cdca7l, Mpst, Ppib, Tle5, Gm14305, Mpdu1, Jagn1, Rmdn3, H2bc3, Lrg1, Tnfrsf21, H2bc4, Adam23, Colec12, Bckdhb, Dera, Phtf2, Mrpl57, H3c2, Mapkapk2, Atp8a2, Eif1a, Calml4

Down-regulated or lower (250):
1700128F08Rik, 2610005L07Rik, 2900026A02Rik, Abat, Abca5, Abcb1b, Abi2, AC182748.3, Acsm5, Acss3, Adam3, Adgrl4, Afdn, Ahcyl2, Amotl2, Amy1, Angpt1, Apcdd1, Aph1b, Apoe, Ar, Arap3, Arhgef5, Arl5b, Asph,
Atp11c, Bicd1, Bmpr2, Bpifb6, Btnl9, Ca3, Caps2, Card10, Cbs, Ccser1, Cd300lg, Cd46, Cdh5, Cdkl5, Cep162, Ces1d, Ces1f, Cfd, Chdh, Chrdl1, Cldn15, Cmklr1, Cnot4, Comp, Coro2b,
Cp, Cped1, Cpne3, Ctnnd1, Cyp1a1, Cyp2e1, Cyyr1, D430019H16Rik, Dach1, Diaph2, Dipk2b, Dmd, Dock11, Dop1a, Dpt, Echdc2, Echdc3, Eci3, Eng, Enpp4, Eogt, Epha4, Erbb4, Etl4, F11r,
Fam120c, Fam135a, Fam229b, Fbln5, Fcho2, Fgd5, Fign, Flt1, Fmo1, Glb1l, Gldc, Gm10563, Gm14412, Gm14735, Gm17131, Gm17970, GM21897, Gm37102, Gm37515, Gm42857, Gm42927, Gm43498, Gm43540, Gm45105, Gsn,
Gstt1, H2-Q10, Hdgfl3, Hif3a, Hip1, Hipk3, Hmgcs2, Hmgn3, Hoxc8, Hsd11b1, Hsd3b7, Ifi27l2a, Il17rb, Inpp1, Itga1, Ivd, Ivns1abp, Jam2, Kcnj15, Kcnq4, Kctd12b, Ldhb, Lgals12, Lhx6, Lmo7,
Lnpep, Lrba, Lrp12, Luc7l2, Maml2, Ebf3, Mbd5, Mcmdc2, Mecom, Meox2, Mfng, Mgat4c, Mmrn2, Mogat1, Mterf3, Myadm, Myo1b, Nap1l3, Nbea, Ndrg1, Negr1, Nlrp6, Nnat, Npdc1, Nrbp2,
Nrp1, Nrp2, Ntrk2, Ntrk3, Nxpe4, Ogt, Or51e1, Pard3b, Pax6, Pcdh9, Pcdhb18, Pck1, Pde1a, Pde6h, Pfkfb2, Phactr1, Phka2, Pign, Plcl1, Plod2, Pnldc1, Pogz, Ppp1r9a, Prex2, Prodh,
Ptpn4, Ptprb, Pxmp2, Rapgef3, Rbm15, Rbm26, Rdh1, Rgs4, Rorc, S100b, Sbf2, Scn7a, Sec16b, Sema6a, Setd5, She, Sik2, Skint4, Slc16a7, Slc16a9, Slc1a3, Slc2a13, Slc2a4, Slc7a10, Snhg11,
Sorbs2, Sox6, Sqor, St6galnac5, Stard9, Sun1, Suox, Syt14, Taf9b, Taok2, Tbx18, Tcf4, Tcf7l2, Tek, Tet2, Tgfbr3, Thra, Tjp1, Tll1, Tlr3, Tmcc1, Tmem45b, Tnfsf10, Tns2, Tpp1,
Traf5, Trim43c, Tspan7, Tspyl2, Ubr1, Usp49, Usp53, Usp54, Utrn, Vat1l, Vnn1, Vnn3, Wdr19, Zbed6, Zdhhc2, Zeb1, Zfhx4, Zfp160, Zfp266, Zfp945, Zfp979, Zfta, Zkscan8, Zmat1, Zscan26

Gene set: Tcf7L2 Hypertrophy Gluose Hfd GSE129402 1
Study: GSE129402
